Organism: Homo sapiens
Source: Harmonizome dataset LINCS L1000 CMAP Signatures of Differentially Expressed Genes for Small Molecules
Set type: small molecule perturbation
Association: gene-small molecule associations by differential expression of gene following small molecule perturbation
Measurement: gene expression by L1000 assay

Increased expression (118):
1060P11.3, ACADVL, ADGRG1, ANKRD10, ASS1, ATF3, BAG3, BTG2, CCL20, CCL4, CCL5, CCNL1, CDKN1A, COL9A2, CPE, CXCL2, CXCL3, CXCL8, DDIT3, DEPP1, DNAJB1, DNAJB2, DNAJB6, DUSP1, DUSP8,
EGFL6, EGR1, EIF5A, ENGASE, ETS2, FBP1, FILIP1L, FOS, FOSB, GADD45A, GADD45B, GAS6, GEM, GSDMB, GUSBP11, H1-2, H2BC8, HERPUD1, HLA-DPA1, HLA-DQA1, HSPA6, HSPH1, IER5, IGHM, IGKC,
IGL, IGLL3P, IL6, JUN, JUNB, JUND, KLF2, KLF4, KLF5, KLF6, L1CAM, LDLR, LGALS4, LGR5, LOC100505650, LOC399491, LUM, MAFF, MMP1, MSLN, NAXD, NEAT1, NFIL3, NFKBIA, NR4A1,
NR4A2, OBSL1, PAPSS2, PELI1, PKD1P1, PLXNA1, PLXNB2, PMAIP1, POU2AF1, PPP1R15A, PTGER4, PTGS2, RELB, RGS1, RGS16, RGS2, RPL10, RRAD, SCGB1D2, SDC4, SEMA3C, SERPINA1, SERPINE1, SFTPB, SLC2A3,
SLCO3A1, SOX4, SRRM2, SRSF7, STC1, STX1A, TENT5A, TNFAIP3, TNFRSF17, TOP1, TRIB1, TRIM36, TSC22D1, TSC22D3, VEGFA, XIST, ZC3H12A, ZFP36

Decreased expression (124):
B3GNT1, CCNA2, CALU, CHPT1, LYPLA1, TGFBR2, PLSCR4, PPP1R2, TMX1, ADD3, TOR1AIP1, FBXO3, SUB1, IL6ST, CAPZA2, BST2, ALDH1A3, SACS, VAMP3, RDH11, PEX3, TSPAN6, GALNT1, SRP72, ELOVL6,
HOXA10, YME1L1, LAMP2, C6orf120, NPC2, VRK1, SORD, RBP1, RNF14, WWTR1, G3BP1, OSBPL8, GRSF1, GLTP, PRORP, ANXA7, ALG6, BIRC5, RPA3, ABCE1, RAB11A, AMD1, DLD, EAPP, CPNE3,
CD59, USP14, FBN2, NPY, ATF1, STOM, PDHX, CIRBP, UAP1, EIF1AY, HAT1, LBR, MED21, GSTM3, CDC123, REST, EIF4E, DIMT1, TXNDC9, PSMD10, COX11, UGCG, ITGA6, TOP2A, ALDH1A1,
DAZAP2, HIGD1A, DLGAP5, TCN1, G3BP2, DMAC2L, SKP1, RCN2, FASTKD5, GCA, ELK3, KDELR2, ECI2, NAV3, SEH1L, TRAPPC4, TWF1, GOLGA7, SSR1, CTSB, CPD, MARCKSL1, HOXC6, ARF4, TMEM168,
AKAP7, RAB2A, TMEM185B, BNIP3L, CCNF, RPS11, TRAM1, IDI1, SEC23A, DCK, NAT1, CXCL14, BUB3, IMPA2, MPZL1, CDCA4, POLE2, RBM3, NQO1, FECH, MGAT2, HSDL2, SELENOT, LIPA

Gene list: BRD-K25737009_-666_A549_6.0_h_40.0_um
